Gene set: Regionally Specified Cns Sequential GSE149864 2
Species: Homo sapiens
Database: Enrichr library RNAseq Automatic GEO Signatures Human
Study: GSE149864
Set type: genes differentially expressed between conditions of a GEO RNA-seq study

Up-regulated or higher (250):
SYT17, CHRNA2, CABP1, CSPG5, SYT2, PTPN18, ZNF700, LRRFIP1, PPIC, MAP6D1, NAIP, ELFN1, GLS, SEZ6, HS3ST4, HMCN2, ST8SIA5, KCNC4, SYT12, SBSPON, FSTL4, CEACAM19, C1QL3, MAF, RP11-34P13.15,
F7, MN1, LYNX1, PPP2R2C, PLAGL1, PHLDA1, RDH13, CPLX1, CDH10, NTN1, KCNMA1, EMID1, HRH3, TPPP3, CLEC2L, GFPT2, FGF18, C1QL1, LRRC37A3, ABLIM3, FAM156B, ADIPOR2, ADGRG4, WNT5B, CAMK1G,
HOXA2, AGO3, ETNK2, FABP6, SLC12A5, SHANK2, SKOR1, PITPNM3, DOCK9, RAP1GAP, SEPTIN4, AC110615.1, C2orf66, PDE8B, TRMT9B, TMEM176A, DCXR, TRIM26, GRIN2D, CACNA1C, FAR2P2, MYO7A, INF2, NKD2, WHRN,
SOX13, FKBP11, GNG7, CTD-2550O8.5, CLEC2D, GAS6, FAM81A, PLXDC1, RP11-231C14.4, ADA2, SRGAP2, ANKRD9, C1QTNF1, SORCS3, ADAM1A, SLC16A9, ZNF518A, IRS1, MDK, RP11-848G14.5, ZNF546, CHRNA4, CBLN2, MEIS2, CRTAC1,
ZFR2, HS6ST2, ZNF440, CSMD2, IRS2, SLC25A37, QPRT, MYLIP, NAALAD2, DNMT3B, MKRN3, ELFN2, GALNT16, PRDM6, SLC7A8, FLT4, C1QL4, PNMA5, FABP3, RNF220, INSYN2A, MTRNR2L11, SRGAP3, PCBD1, MYRIP,
RNASET2, ATP1B2, ELAVL4, SLC6A1, AC068279.3, SLC43A2, PLK3, NBPF15, SGSM1, SLC29A1, GLCE, ATP2B2, PPP1R14C, ICA1L, C1QTNF3, NPAS3, NR4A1, MAP2K5, MUC4, MARCHF11, NOS1AP, KCNT1, CACNA1D, NPTX2, MFAP3L,
TNFRSF14, CALY, NRTN, DGKI, ESRRB, LHX5, TMEM196, TRPM4, PRRT4, AHI1, RHBDL3, FAIM2, KLHL1, AK5, SRGAP2B, MPV17L, RNF175, SALL3, SYT7, SLC16A6, LRTM2, TVP23A, SLC22A23, TSPAN9, SULF2,
CACNA1E, PROX1, NT5DC3, RAB3IL1, SLITRK2, CITED2, MEGF11, GSG1L, CSNK1A1P1, MYO16, MAPK13, PNCK, ADGRB2, EFHD2, OCLN, NPIPB5, TTYH1, PHKA1, DPP10, KIF17, TMC8, PTPRE, NOVA1, GRIN1, KNDC1,
SHD, PCYOX1L, NGEF, EML6, HAP1, ARSG, LOXL1, PDE8A, TMEM176B, GRIA4, FGD3, SORCS1, SOX8, CLDN22, WWC1, SPTBN4, RYR3, NPTX1, HOXA1, ACSL6, BEX5, UNC80, C2CD2, NELL1, MTRNR2L6,
PURG, COLGALT2, HMGB2, ESRRG, ANKRD34A, VAMP1, NPIPP1, NHS, KCNJ5, USP32P2, CDC14B, KCNIP1, ADGRA1, EPPK1, FAR2P1, MUC6, POU3F1, VSX2, DENND3, PTER, ADARB2, SHOX2, USP32P1, ZNF528, CHCHD10

Down-regulated or lower (250):
AC010980.2, AC023283.1, AC096949.1, ADRA2A, AL049829.1, AL109923.1, ALCAM, AMOT, ANKRD50, ANO5, ANXA2, ARMH4, ARRB1, ATXN1L, BCL11A, BCL11B, BHLHE22, BNC2, BRINP2, C14orf132, C1orf216, CADM1, CAMK2D, CASP3, CDH4,
CDH6, CDK14, CHN2, CHRDL1, CHRM2, CHRNA3, CHRNB3, CHRNB4, CHST8, CNTN2, CPNE8, CRABP1, CRACD, CREB5, DAB1, DACH2, DCBLD2, DLC1, DRGX, DUSP10, EBF1, EBF3, EDIL3, ELAVL2, EPB41L3,
EPHA5, EPHA7, ERF, ETV5, EYA1, EZR, F2R, FGF13, FOXP2, FRMPD1, FSTL5, FZD8, GAB2, GALNT10, GFRA1, GPC5, GPC6, GPR139, GRIK1, GRIK3, GRM3, H2BC6, HDAC9, HNRNPA3P6, HPCAL1,
HRK, HS3ST2, HTR1B, HTR3A, ID4, IGFBPL1, INKA2, INSM1, IRS4, IRX1, IRX2, ISL1, ISL2, JUN, JUP, KCNA1, KCNH1, KCNH7, KCTD16, KIAA1671, KLF13, KLF7, KLHL13, KLHL29, KLHL4,
KPNA2, LHFPL6, LHX1, LHX9, LRFN5, LRRC4C, LRRC55, LRRN1, LSAMP, LYPD1, MAB21L1, MAML3, MAN2A1, MAP2K6, MCC, MDGA1, MGAT4C, MID1, MSC, MTCL3, MYCN, NANOS1, NCAPG, NCAPG2, NDST4,
NECTIN3, NEFM, NELL2, NEUROD2, NEUROG2, NFYA, NGFR, NHLH2, NKX6-2, NR4A3, NRP1, NWD2, NXPH1, OCIAD2, P2RX3, PAPPA2, PARM1, PCBP3, PCDH10, PCDH7, PCDHGB4, PCDHGB6, PCP4, PCSK1, PDE4DIP,
PEAK1, PELI2, PEX5L, PHOX2A, PHOX2B, PIEZO2, PIRT, PITX2, PLAAT3, PLCL1, PLCXD3, PLXDC2, PLXNA4, POU2F2, POU4F1, POU4F2, POU6F2, PPEF1, PPP1R17, PPP1R1C, PREX1, PRKCE, PRKG1, PRKG2, PRLHR,
PRPH, PRSS12, PTN, PTPN13, PTPRK, PTPRO, PTPRR, RAI14, RBMS1, RET, RFTN1, RGMB, RGS10, RGS4, RGS8, RHOU, RIPOR2, RND3, RPRM, RPS10-NUDT3, RPS6KA3, RUNX1T1, SAMD5, SATB1, SDK1,
SEMA3C, SEMA3D, SEMA3E, SEZ6L, SHISA6, SIM1, SIX1, SIX4, SKOR2, SLC10A4, SLC17A6, SLC5A7, SLC9A9, SLIT3, SMAD1, SMARCC1, SMC3, SMG8, SOX4, SPHKAP, SPOCK3, SPTSSB, SRGAP1, SSTR1, ST6GAL2,
SVIP, TBX20, TLE1, TLX1, TLX3, TMCC3, TMEFF2, TMEM163, TMEM255A, TMOD1, TMTC2, TOX, TOX3, UNC5C, VIM, VWC2, VWC2L, ZFHX2, ZFHX3, ZFHX4, ZFTA, ZIC2, ZNF385D, ZNF521, ZNF804A
